Organism: Homo sapiens
Source: Enrichr library LINCS L1000 Chem Pert
Set type: genes differentially expressed after treatment with a drug or compound
Resource: https://clue.io/

Up-regulated or higher (13):
ADD3, ADRB2, AHNAK, AKT1, BRAP, BTN2A2, FOXJ3, GYG2, HIC2, HOXA11, IGLV6-57, ISYNA1, TACC2

Down-regulated or lower (42):
ADCY9, ADH5, ALDH18A1, APEH, BRCA2, CBS, CCL19, CCR9, CRYGA, CRYGB, CRYGC, DBR1, DEGS1, DENND2D, EPRS1, ESRRA, ETF1, FAM184A, GABRQ, GPR137B, HNRNPH2, IFNA2, IFT81, IL6ST, IQSEC3,
ITCH, KCND3, KIR3DL1, LHX1, MTCL1, NOX1, NPAS2, NPEPL1, OR10J1, PKLR, PLEKHH3, REEP4, RPA1, RREB1, SYNRG, TAF6, TP53BP2

Set: CPC014 SKB 24H-a-275-10.0
